# CRCGN009_HEPG2_24H:C09

Organism: Homo sapiens
Source: Harmonizome dataset Carcinogenome Chemical Perturbation Carcinogenicity Signatures
Set type: small molecule perturbation
Association: gene-small molecule perturbation associations by differential expression of gene following small molecule perturbation
Measurement: gene expression by L1000 assay

nitrobenzene 10.3 um perturbation at 24 h in HEPG2 (Carcinogenome)

Increased expression (28):
- P4HTM (prolyl 4-hydroxylase, transmembrane)
- RPL39L (ribosomal protein L39 like)
- BACE2 (beta-secretase 2)
- CHMP6 (charged multivesicular body protein 6)
- CIAO3 (cytosolic iron-sulfur assembly component 3)
- HOXA10 (homeobox A10)
- LCN2 (lipocalin 2)
- PEX11A (peroxisomal biogenesis factor 11 alpha)
- HERC6 (HECT and RLD domain containing E3 ubiquitin protein ligase family member 6)
- HSPA1A (heat shock protein family A (Hsp70) member 1A)
- AXIN1 (axin 1)
- MAP7 (microtubule associated protein 7)
- TIAM1 (TIAM Rac1 associated GEF 1)
- SOCS2 (suppressor of cytokine signaling 2)
- NUDT9 (nudix hydrolase 9)
- NOSIP (nitric oxide synthase interacting protein)
- SYBU (syntabulin)
- SIRT3 (sirtuin 3)
- EPHB2 (EPH receptor B2)
- CCNF (cyclin F)
- NFATC4 (nuclear factor of activated T cells 4)
- CNTNAP1 (contactin associated protein 1)
- HOXA10-HOXA9 (HOXA10-HOXA9 readthrough)
- GATA3 (GATA binding protein 3)
- MRPL46 (mitochondrial ribosomal protein L46)
- CACNA1D (calcium voltage-gated channel subunit alpha1 D)
- JADE2 (jade family PHD finger 2)
- HOXA11 (homeobox A11)

Decreased expression (20):
SLC7A5 PRPF4 IDH1 ST6GALNAC2 CD58 LDHD PCNA DSG2 NUP93 ZNF586 MAP4K4 OXA1L SNX11 TXNDC9 DUSP11 TLR4 CMTR1 CCNB1 NECTIN4 TBC1D2
